Organism: Homo sapiens
Source: CM4AI KOLF21J CRISPRi Gene Perturbation Atlas, Harmonizome

Up-regulated genes (234):
KLF4, LYVE1, IL11RA, RHCE, GSTT2B, PLA2G10, ISLR2, MAPK11, SCGN, ITGA10, NHLRC1, SAMD7, GCNT3, TAL2, SPAM1, CLDN16, KCNJ9, SLC9D1, TMEM86A, MBOAT4, ANKRD63, MAP1LC3C, DDN, NGF, DLK1,
OOSP3, TTI2, DCST2, CXCL1, PM20D1, SYTL4, MDFIC2, ADAM20, SHOX2, TNK2, PEX14, CCNA1, SP100, ISL2, ARMH2, HSPA6, CACNA2D4, ERICH6, TECPR1, FLACC1, AAGAB, MEIOSIN, IFT56, PLCXD3, VPS26C,
IRX5, IRAG1, NUTM2B, DEFB134, IMP3, MROH6, KRT222, NDRG1, FOXN4, FAM228A, LOXL4, EPPIN, GFI1B, MOBP, STK17B, TAS1R1, UNC93A, ZNF99, HAS1, TGM1, PNLIPRP2, KMO, IL23A, F2, GJA10,
PCDHA10, VSX1, FZD1, TMEM236, LHX1, WNT7B, QNG1, IL31RA, JSRP1, AIM2, TUBA3D, FBXO40, IRX1, MS4A12, CXCL16, SGCZ, LYST, TGM3, SPATS1, ANKRD55, FOXC2, UAP1L1, DNAH8, PLEKHJ1, POLR2D,
ACER1, TMEM213, KCND1, GOLGA8K, C19orf67, KLLN, VSX2, HRH1, SLC6A20, HORMAD2, OXGR1, PRSS3, NAA60, MCOLN3, CD48, RAB40A, FPR3, UNC45B, SLC22A6, GPR55, PYGO1, TXNDC11, UBE2Q2, CIROZ, DDX60,
ZNF324, IER3, TRPM5, TTLL2, CCR3, FAM163A, F11, TSPAN16, GAL3ST2, RNF38, TSC22D1, CCDC148, ANKS6, SDR42E2, PKD1L1, MYL10, C6orf58, GATA1, GNAT2, PRODH, EBF4, GDF6, PRSS55, CLEC1A, OSGIN1,
NPSR1, NUDT18, ACADL, TRPV3, COL21A1, CD19, FBXO15, HK3, CDC20B, SLC25A34, FAM86B2, PRR35, CRH, CLEC4D, MSRB1, XAGE3, TNMD, PCDHGB7, RAB36, TDRKH, ACP7, SPIRE1, TSSK4, BGN, NDP,
ANKRD39, MC5R, UPB1, TBX6, IMPG1, ZCWPW1, TEX29, S100A7, ASPH, PLA2G2C, ANKRD65, SPACDR, CHADL, EXOSC5, ADRB2, ZIC1, ASB14, CST1, PDE1B, SFTPB, TPPP2, NXPH3, BHLHE41, ANXA1, APOH,
MAPKAP1, ADAP1, C19orf85, ANO3, SERP1, ADAM7, HYAL3, DES, ZNF506, PTPRQ, FCGR2A, PNPT1, GALR1, LRRC56, LCN12, AKR7A3, DNAH6, WFDC11, ALDH1A2, PDF, DLX3, TMEM275, DHRS2, CILP, GJA3,
TDRD12, CLCNKB, CLDN34, SLC17A3, MAGED4, MIOX, SEZ6L, SPATA4, MYH6

Silenced gene: RAB43
